Silenced gene: POT1
Species: Homo sapiens
Database: CM4AI KOLF21J CRISPRi Gene Perturbation Atlas, Harmonizome

Up-regulated genes (323):
ARMC5 POMT2 DCHS1 COPS5 ZBTB49 RPRM ADSS1 ESR1 TPM2 LGALS9 DYDC1 CLBA1 GDPD5 SLC35A3 LPIN3 TIRAP RIPPLY2 TK1 CHMP1B PGM5 PCLO PIERCE2 BAX CCDC71L TATDN1
TXK CPEB1 C17orf100 TMEM200C MAPK15 H1-1 C2CD4C PKIG ZNF518B SULT1C4 BHLHE40 TOX2 ZNF597 PLXNB1 ADORA1 LTBR MBLAC2 SS18L1 LGALS3BP RADX PIGQ APEX2 ANGEL2 SPIB TRAPPC14
DRC7 PUF60 ZNF213 CYP19A1 NME9 CCDC63 C19orf18 KIAA0513 LINGO3 KCNB1 PTPRN HRC RNF146 GNG3 PPP1R13L CCDC121 BTBD17 ZNF416 OR2T8 TBX19 DNAI4 ZBTB45 GATD3 NAGS XG
NWD1 IQANK1 TP53INP2 TRAPPC12 ZFAT FRRS1L ZSCAN12 CCDC88B ADGRA2 FUCA1 CDK15 BMP1 SNAI1 UXT FAM156A AMBP CALHM2 H4C2 CGREF1 IQCH NAGPA NOXA1 PTGR3 H2BC7 EBP
TMEM154 RAB5B TRIM69 SH3RF3 RASGEF1C CCDC17 GNB3 AS3MT F5 PRKCD DNAAF11 MS4A4E CD248 NPY5R DNASE1L1 DCDC1 TGFB1I1 CLTCL1 NPL ASPHD2 INCA1 CHST4 SLC9A9 CENPO ERV3-1-ZNF117
PYDC1 GSDME UBE2D4 ADAM32 ZNF28 NOL11 POMZP3 METTL1 TOMM40L ZFP41 ARHGAP24 TPH2 AVPI1 DOK3 RP1L1 B3GNT7 SH3BP1 HSPBAP1 MKRN2 RWDD2A RTL4 COMMD8 TRABD2A UCMA SEPTIN1
TBCCD1 FAT2 PRIMA1 CC2D1B FUT4 CHRNA9 PLSCR3 TXNL4B SOX15 YAF2 MYO3B SNORC EGR1 ZNF395 TAC1 BACC1 FBXW9 RAB24 TMC7 KCNMB1 CEBPZOS POLB RBAK TRDN CD109
ZNF335 SPHKAP H2AC7 SETMAR SELENBP1 SHPRH ZNF211 GPSM1 MUC20 REXO5 ZFP69B NGF C11orf52 ACSL6 NUDT14 CSPG5 CFAP418 ZNF772 IL17RC ARID5A ALKBH6 ROBO3 FJX1 ARHGAP18 GRAMD2A
KIRREL2 MAPK8IP1 ZNF160 CLNK RSPO2 PLEKHH2 CLP1 ALDH1A3 ANKRD45 SLC50A1 PRR29 CXXC4 AQP11 BTN3A2 GCC2 PDE4DIP ATP7A WNT5B CLCN7 CR1 MAP9 PODXL2 ATP23 RETSAT SFT2D3
PDCL2 PPP1R37 IL34 KDELR3 SLC25A25 EXOC3L2 CBX4 SWT1 MRGPRF RRAS PRRT1B CRIPTO3 ADI1 ALG10 CD38 LYSMD2 SLC45A3 PPIL3 FZD8 BAHD1 FNDC11 CORO1A ZNF543 AAAS POLA1
NALCN AHSP PRSS23 GBGT1 AGAP9 RPL18A MED25 ZNF394 C22orf15 MAVS SLC26A4 NACAD F3 XPA SULT1A1 SHROOM3 RHOB FAM228B ZNF181 USP27X SLC1A2 LDHC SAP25 LIME1 FOXB1
PCDHA11 JMJD6 BAAT SLC29A4 AOAH IFFO1 CYP2J2 ARAP2 NFKBIA RASSF10 BOC ADM2 MCAM TNFRSF1B ZNHIT2 RASGRP4 CTF1 KCNJ2 SERPINF1 EMP3 ADGB GRN SLC22A11 CRY2 TMEM91
POFUT4 MT1X FABP12 GOLT1A NAGA ZNF22 EFNA4 ENOX1 NFIC TEX11 CHDH NRM PTPRR ASAP3 ZNF699 SSU72 PDE1C ZNF579 CCDC181 CRLF2 ARL5C NOL4 ZFPM1
